Organism: Homo sapiens
Source: Harmonizome dataset Carcinogenome Chemical Perturbation Carcinogenicity Signatures
Set type: small molecule perturbation
Association: gene-small molecule perturbation associations by differential expression of gene following small molecule perturbation
Measurement: gene expression by L1000 assay

Increased expression (29):
- ZW10 (zw10 kinetochore protein)
- SNAP25 (synaptosome associated protein 25)
- ABHD4 (abhydrolase domain containing 4, N-acyl phospholipase B)
- CHMP6 (charged multivesicular body protein 6)
- ADGRE5 (adhesion G protein-coupled receptor E5)
- GNA15 (G protein subunit alpha 15)
- CASP2 (caspase 2)
- S1PR4 (sphingosine-1-phosphate receptor 4)
- PHKA1 (phosphorylase kinase regulatory subunit alpha 1)
- AGR2 (anterior gradient 2, protein disulphide isomerase family member)
- FGFR4 (fibroblast growth factor receptor 4)
- CIAO3 (cytosolic iron-sulfur assembly component 3)
- UBR7 (ubiquitin protein ligase E3 component n-recognin 7)
- MAPKAPK5 (MAPK activated protein kinase 5)
- ACAA1 (acetyl-CoA acyltransferase 1)
- SAC3D1 (SAC3 domain containing 1)
- PDLIM1 (PDZ and LIM domain 1)
- RPS6KA1 (ribosomal protein S6 kinase A1)
- NOTCH1 (notch receptor 1)
- ARHGEF40 (Rho guanine nucleotide exchange factor 40)
- STT3A (STT3 oligosaccharyltransferase complex catalytic subunit A)
- SSR3 (signal sequence receptor subunit 3)
- RFX5 (regulatory factor X5)
- ERI3 (ERI1 exoribonuclease family member 3)
- RNF220 (ring finger protein 220)
- SRSF6 (serine and arginine rich splicing factor 6)
- CLEC11A (C-type lectin domain containing 11A)
- NKAPD1 (NKAP domain containing 1)
- MTA2 (metastasis associated 1 family member 2)

Decreased expression (19):
SLC5A6, YME1L1, POLR2I, DNAJA3, ARPP19, JMJD6, NUSAP1, NSDHL, NOP10, NDEL1, FBXO46, USP36, HEATR1, HAUS3, RPA3, GDF15, ARPP21, EEF1A2, CDPF1

Gene set: CRCGN015_MCF10A.WT.HP_24H:H09
4-aminostilbene 11.15 um perturbation at 24 h in MCF10A.WT.HP (Carcinogenome)
